Organism: Mus musculus
Source: Enrichr library TF Perturbations Followed by Expression
Set type: genes differentially expressed after knockdown, knockout, mutation or overexpression of the named gene
Resource: http://www.ncbi.nlm.nih.gov/geo/

Up-regulated or higher (185):
Acaa2, Aco2, Acot11, Acsl4, Acsl5, Acsm3, Acss2, Adamdec1, Adamts18, Adamts4, Adtrp, Agpat2, Ahcyl1, Angpt1, Ano9, Ap1m2, Aqp5, Arhgap11a, Atf1, Atp2c2, C1qbp, Casp2, Ccdc117, Ccna2, Ccnb1,
Ccnb1ip1, Cd34, Cd5l, Cdca7, Cenpi, Cenpm, Chordc1, Cidea, Cks2, Cldn2, Cldn7, Clic6, Cnst, Col9a1, Cpt1b, Crispld1, Crym, Cse1l, Csn1s1, CSN1S2AP, Csn2, Csn3, Cstf3, Cyp2e1, Decr2,
Depdc1b, Dnph1, Echs1, Ect2, Ednra, Egln3, Ehhadh, Elovl3, Elovl4, Elovl6, Emb, Emid1, Ephx2, Esco2, Esm1, Etnk1, Exoc5, Fabp3, Fam110a, Fam13a, Fam20a, Fbl, Fgg, Filip1l, Folr1,
Fosb, Foxred1, Galnt7, Gbe1, Gemin4, Gm2a, Got1, Gpd2, Has2, Hccs, Heg1, Hey1, Hmcn1, Hmgcll1, Hnrnpf, Hsd17b12, Hunk, Ighg1, Iglc2, Il1r2, Il5, Isyna1, Itgb3, Itpka, Itpr1,
Jchain, Jpt2, Kcnn4, Khdrbs3, Klf11, Lalba, Lbr, Lipm, Ltf, Mapk1ip1l, Mcm7, Melk, Mier3, Mob1a, Moxd1, Msn, Mtch1, Mtm1, Muc15, Mzb1, Nabp1, Nampt, Ndufs1, Net1, NR1I4,
Nt5dc2, Nuf2, Oas3, Olfml2b, Otop1, Otud6b, P2rx5, Pank1, Pbk, Pdha1, Pdhb, Pdk4, Pdzk1ip1, Pfkl, Plod2, Ppbp, Ppp1r10, Ppp1r3b, Prc1, Prnd, Rnf5, Rps6ka6, Rrm2, Serpinb11, SGO2,
Shcbp1, Slc22a5, Slc25a1, Slc25a11, Slc25a13, Slc25a20, Slc27a2, Slc29a1, Slc2a5, Slc35g1, Slc39a10, Slc40a1, Slc43a1, Slc4a4, Slc7a7, Spdl1, Me1, Tfb2m, Tfdp1, Tgif1, Tll1, Tmem45a, Tmem64, Tmprss13, Tmtc2,
Tppp, Tuba8, Tubgcp3, Txnip, Ucp1, Uhrf1, Unc5cl, Wnt2, Rad51, Zbtb11

Down-regulated or lower (273):
Pink1, Gsc, Ccl11, Eid2, Pin4, Dhdh, Kcnj14, Ehbp1, Cela1, Casq1, Cygb, Snrnp35, Fabp5, Timp4, Rtn4rl1, Nmi, Myo1c, Eva1b, Rarres1, Myl9, Uqcc5, Krt10, Olfm1, Rtn2, Dmrt2, Tex11,
Tph2, Hyi, Lig4, Atp2a1, Fhit, Dcst1, ZNRD1ASP, Actn3, Oaf, Dynlrb1, Mblac1, Slc2a13, Vgll3, Igsf6, Rab4b, Gfi1, Prrg3, Fbxo2, Klf14, Rasd1, Ecscr, Srpx2, Ido1, Fbxl14, Atp1a4,
Bloc1s1, Rarres2, Lypd6, Tyw3, Ret, Cebpa, Six1, Tmem256, Socs3, Synpo2, Acta1, Ehd1, Hoxc4, Ndufb10, Rgs19, Snord104, Naa38, Mest, Inmt, Psmb10, Ifitm2, Nupr1, Znhit2, Gps2, Mylpf,
Gstm2, Tnni2, Fam20c, Ift74, Myom1, Pm20d2, S100a11, H2bc4, Cd99, Ppp1r14a, Mnd1, Cldn4, Ccdc59, Tpm2, Ccn1, Snhg3, Myh4, Ift43, Lgals3, Cdk5rap1, Snta1, Mapk4, Eno3, Plscr2, Arhgef37,
Map3k6, Rab13, Nnmt, Plvap, Gpr155, Myot, Homez, Cryab, Ofd1, Myl4, Kcnh2, Prg4, Pvalb, Myl1, Hebp1, Nkapl, Leng1, Nelfe, Aldh1a1, Alcam, Cnksr1, Sncg, Aif1, Bmx, Ltbp3,
Cd52, Dse, Pomp, Tnnt3, Ppp1r8, Zbtb16, Chchd6, Folh1, Mpv17l2, Cdkn1a, Arg1, Ccl8, Dkk2, Eapp, Spaca1, H2ac25, Cxcl14, H4c3, Ubald2, Os9, Slc35f3, Rps21, Lrrc8d, MT2A, Mlip,
Ly96, Asb12, Rspo1, Myh1, Prelp, Phgdh, Glis3, Nfil3, Npr3, Lypd6b, Cpa2, Sap130, Cavin3, Slc16a12, Zbtb22, Otud1, Cd300lf, Serpine1, Hspb2, Mmp15, ADH1A, Rassf9, Naca, Ckm, Slc6a13,
Mterf2, Ampd1, Emc10, Matn2, Nexn, Defb1, Fkbp2, Apobec1, Slc22a3, Pgam2, Mmp12, Myom3, Itga7, Upf3a, Dhrs7c, Faim, Hmgb1, Crtac1, Sucnr1, Gamt, Mybpc2, Mea1, Il2rg, Prr32, Cytl1,
Flot1, Thbs4, Tnnc2, Gpx8, Gdpd5, Ckmt2, Mrps6, Pcolce, S1pr5, Serf2, CLCA3P, Lep, Adrb1, Atp6v1f, Rbm28, Ano8, Thsd7a, Ankrd29, Sprr1a, Coro1a, Cwc22, Psmb8, Fam107a, Thy1, Wfdc2,
Nnat, Snrpd1, Svip, Pet100, Fsd2, Hspb6, Xdh, Gpatch4, Srbd1, Nenf, Cdc42ep1, Neb, Slc66a3, Hrct1, Nol3, Mras, Eps8l1, Mogat2, Hoxc8, RPS4XP3, Mrpl20, Scand1, Elob, Myom2, Ffar2,
Adamts5, Tuba1a, Trim63, Lgals3bp, Spag7, Gmpr, Pkig, Csf2ra, Arg2, Selenow, Bahd1, Rpl39l, Elmo3, S100a6, Rgcc, Pfdn1, Hspa2, Sfrp5, Rbmxl1, Orm1, Sftpd, Rai2

Gene list: RARB KO MOUSE GSE19925 CREEDSID GENE 2999
Study: GSE19925
